GPRC5A
Homo sapiens, Harmonizome dataset LINCS L1000 CMAP CRISPR Knockout Consensus Signatures

G protein-coupled receptor, class C, group 5, member A. This gene encodes a member of the type 3 G protein-coupling receptor family, characterized by the signature 7-transmembrane domain motif. The encoded protein may be involved in interaction between retinoid acid and G protein signalling pathways. Retinoic acid plays a critical role in development, cellular growth, and differentiation. This gene may play a role in embryonic development and epithelial cell differentiation. [provided by RefSeq, Jul 2008] (NCBI Entrez Gene Database, 9052)

Link: https://ncbi.nlm.nih.gov/gene/9052
Set type: gene perturbation
Association: gene-gene associations by differential expression of gene A following perturbation of gene B
Measurement: gene expression by L1000 assay

Increased expression (249):
CASP10, BAMBI, PLA2G2A, HSPA2, PFKL, FAM171A1, NVL, STK10, UGT2B17, H2AZ2, PTGER4, HTRA1, FRZB, RCN2, RARRES2, LAMA4, EEF1A2, RAD23B, PLK1, GPA33, MAGEA3, H1-2, TFPI2, DIPK1A, ADAM10,
CPE, CD200, CHKB, ITM2C, CEP68, ZBTB18, FCGBP, SYBU, GAL, NFKBIE, MUC2, SKIC8, GAPDH, PTPRZ1, ESRP1, CALD1, FASN, SNX7, GJA1, TSPAN7, SLC25A13, SPON1, OLFM1, PTP4A1, ST6GALNAC5,
CCNB1, KLK8, ACKR3, CLCA1, CRELD2, THBS1, ST6GALNAC2, ARPP19, SVIL, IGFBP4, NELL2, KAZN, MARCKS, RNF38, SLC27A2, ID4, QDPR, COL18A1, ZG16, L1TD1, LAPTM4B, CLDN3, NLRP2, INSM1, SPINK4,
MUC16, SLC16A1, H1-10, RNF144A, ATP10B, SET, TDO2, PLGRKT, MARCHF6, MYCL, CHD7, IDH3A, KLHL9, H2AC6, RIOX2, TADA2A, KPNA3, ASMTL, LRRC8B, MAGEA4, SULT1B1, MATN2, CD93, ARID4A, CES1,
PCSK6, NID2, ELOVL5, NAE1, GPRC5B, CBS, GPM6B, CD177, RPIA, HBB, TNFRSF17, ME2, SEL1L, SRBD1, RRAD, RPP40, MUC4, NAT2, MS4A12, CS, RNF138, TJP2, TCTN1, KCTD12, NR5A1,
CIRBP, PAPSS2, SMARCC1, ADGRA3, EIF1AY, EIF5, PRUNE2, SLC26A2, MAGEA12, PRG2, TBC1D4, MB, WT1, PDLIM3, NDC1, DCUN1D4, TCEA1, SRRM1, PSAT1, UQCRFS1, STON1, SELL, MSH6, GNAQ, C14orf132,
RTN1, PELI2, POLR3G, MAPKAPK2, PIMREG, FBXO21, LPAR6, KRT20, GINS2, ST18, SPTSSA, CCNG1, AKR7A3, MEX3D, VIM, HNRNPL, CSF2RB, MAFB, SPRY1, GSTA4, LIG1, SCUBE2, CLMN, CAPRIN1, PIGK,
PLA1A, SUMO3, H1-4, STMN2, CLC, SORD, NSG1, NUCKS1, CASP1, ZBED5, KLK6, TDP2, CELF2, HBS1L, KCNS3, CPOX, LEFTY1, CSTF2T, APIP, AP2A2, PIGR, EPYC, SRR, UGP2, USP16,
IRF4, SIGIRR, CLIC5, ORC5, NOX1, TGFB2, GLCE, COL3A1, ZC3HAV1, RTCB, FRAT2, RELB, ERI2, NXN, FABP1, MLF1, PRKACA, PACSIN2, G3BP1, TXNDC9, GNMT, KIFAP3, TERF1, EPB41L4B, MIA3,
HSD17B8, DLD, DLGAP5, IL2RG, TOMM20, EAF2, AKR7A2, PBK, SRPK2, CA4, COQ2, FGGY, IPO7, HOXB13, MAD2L1, RPS6KA5, DMBT1, USP10, CCR7, DLL3, EIF3D, ALG6, TMEM168, CCNA2

Decreased expression (249):
LGALS3BP, TPBG, APLP2, SERPINA1, SPINK1, S100A10, GABRP, FABP4, KRT15, DKK1, AKR1C2, AREG, KRT7, GLIPR1, TESC, HOPX, VEGFC, PTN, FOLR1, MMP7, WIF1, GRN, MMP1, F13A1, EREG,
SFRP1, NIBAN1, HSPA1A, GOLGA8A, CTSH, TPSAB1, ACSL1, PLAUR, TLK2, ADI1, MET, GPRC5A, DYNLL1, RGS13, TARP, TCN1, CTSA, CAPN6, SERPINB5, SCGB2A2, MGP, PMEPA1, TUFT1, CTSZ, ALDH2,
RNPS1, KRT23, LGALS3, PPARG, VAMP8, HPGD, IGFBP6, SYNE1, STC2, ZNF91, DHRS2, SEL1L3, FADS3, KDM3A, CCDC92, IFI30, ZBTB38, CAPG, GLB1, KYNU, TGFBR3, OAS3, CTSG, ITGB2, RBMS1,
AGR2, FKBP14, PGC, TNFRSF10B, AHNAK2, PLBD1, ADIPOQ, OAS1, PCNA, S100A11, PAM, PLCB1, ABCC3, TBL1X, AMIGO2, FYN, ANXA5, LTBP1, PSAP, FZD2, GSAP, SPP1, C4BPA, NPY, ACSL5,
TPD52L2, ALOX15B, MAGED1, IKBKE, YBX3, EPS8, AKR1C1, CCNF, CST3, SLC75A1, ITGB4, LAMB2, COPS7A, SMAD3, CTSE, REL, AVPI1, ZNF395, CDCA4, CRYBG1, CD52, NUPR1, AKR1C3, PLPP3, INHBA,
COCH, RNF128, SH3BGRL, TPI1, BCAP31, TM4SF1, MMP9, DRAM1, ARPC1B, GPER1, OSBPL3, GOLGA8H, FBLN5, GNLY, OFD1, GUSBP3, CACNA1D, PLTP, TBC1D2B, CTSB, TNFSF13, UBE2L6, SCGB1D2, CA12, ITGAM,
FBP1, CPNE1, ALOX5AP, BRD2, ALDH1A2, SLC6A14, SCGB2A1, COMT, ATP5F1E, LTF, TMEM132A, SULT1C2, CD36, CCL5, KRT8, ELF5, LRRN3, MX1, PCP4, TGIF1, P4HB, S100A4, PDLIM4, SLIT2, YWHAB,
PLIN1, KRT14, JMJD1C, GRIA2, ST3GAL5, PLS1, IFIT3, SCD, RTL8C, KRT17, KLF5, MMP2, G0S2, ATP2B4, KRT19, GPX3, HLA-DMA, MEG3, NOTCH2NLA, CPM, MGLL, SNTB1, PRPS2, IFI35, SPATA20,
ERBB2, MLLT11, NCOA3, PSCA, ENO2, CX3CR1, TNFAIP2, CANT1, DYNLRB1, PCSK5, TNS3, AZGP1, LPXN, TSPAN5, DNAJB2, LMO2, HACD3, PDGFC, CRIP1, SQOR, HMGB2, ZNF512B, SFTPB, LMO3, RBPJ,
MITF, GSTT1, SLC16A4, ADAT1, UBA1, BLTP2, DCBLD2, STAT6, NKG7, MCUB, THBS4, SERPINA3, ANXA4, GEM, TSPYL5, CEBPA, IRAG2, PRDX1, ARAP2, TGM2, GADD45B, TCIM, ATP8B1, ABCA3
